Gene set: ZF-TF 64/fulvestrant GSE27444 mcf7:24
Species: Homo sapiens
Database: Enrichr library MCF7 Perturbations from GEO
Study: GSE27444
Set type: genes differentially expressed in MCF7 cells after a perturbation
Resource: http://www.ncbi.nlm.nih.gov/geo/

Up-regulated or higher (338):
HOXC6, COX8A, CA2, CD164, ANXA6, MT1X, TMBIM6, GLO1, CYB5A, ACSL3, S100A4, NCOA3, MTCH1, NOP53, BTF3, CSRP1, PRDX5, REEP5, RPL34, ATP5MC2, DLL1, LDHA, CSNK2B, NFE2L1, PRDX1,
PCMT1, AMZ2, PNPLA8, HACD2, MSMB, TXNIP, HINT1, HSPA5, KDELR1, RHOA, TAF7, DBNDD2, PREX1, PRR5-ARHGAP8, SMAGP, FOXO3, AMOTL2, NDUFB11, UBA52, HK1, PLK2, HACL2, TMEM147, SPANXC, NFKBIA,
UCP2, LDOC1, TMEM214, SUMO3, UBB, FBP1, S100A14, NDUFB2, PFN1, TOMM7, TRGC2, NR3C1, PAIP2, CYB561, ATP6V0E2, FTH1P5, CTSH, ACTN4, NDUFA1, PIP, COX5B, KIAA1671, ZNF467, UQCR11, UQCRQ,
RPL13, TNFRSF12A, UBC, BCL9L, KRT81, DDR1, POLR2I, SNHG8, CD81, SNHG1, SPINT2, AP2M1, LETMD1, GAS5, JUP, IER2, RPS27L, STMN3, DUSP1, CACNG4, ARF4, SHISA5, H2BC21, ATP2B1, TPM1,
CLU, TUFT1, RNASEK, ARL6IP5, GATD3, CTNNA1, CLDN3, NDUFC2, DSTN, ID3, NME1-NME2, CKMT1A, TOB1, SLC38A1, GRN, IGFBP3, CD24, LOC100507025, CST3, MARCKS, SDC1, ARLN, KCNN4, CD63, SERPINA1,
TPI1, TRIM16, MYL12B, DCAF6, LEMD1, NEAT1, ABCG2, SERINC3, IER5, SPDEF, SH3BGRL, GABARAPL2, ASPHD1, SELENOW, SPAG4, TFAP2A, CPE, DDIT4, BAMBI, SPANXA1, ENO1, MORF4L1, VIPR1, H2AC19, PLOD2,
CNN2, LLGL2, ERMP1, CDKN1A, MXI1, ZMAT2, PFDN5, NDUFB1, AHSA1, AP2S1, EEF1G, ATP6V0B, CCND1, EPAS1, APP, WDR45B, OSBPL9, SFN, UGDH, RPL13AP6, GRAMD4, EIF4A2, JUNB, ATP6AP1, CREB3L4,
GYG1, TMSB4X, PPDPF, COMT, MYL6, COX7C, BSG, RUVBL2, CRYBG1, IRF2BPL, TARP, SMIM14, PMEPA1, LASP1, MAP1LC3B, RPL8, PPM1D, BRD2, LOC100509764, S100A16, GDF15, BEX3, ECM1, RPA3, LOC645722,
PKM, BTG1, CITED2, ATP6V0E1, SAT1, NEDD8, RPL11, AGPAT1, SNHG6, C1orf53, EEF1D, RPL36, TFRC, DPM1, SUMO2, CBLN3, ALDOA, NME1, S100A6, NPNT, ACKR3, CCN2, CDIPT, GADD45A, PNRC1,
PHGDH, RPS5, DBI, ANXA5, WSB2, RPL28, RPS25, FIS1, RNF11, SERINC1, RPS9, MIF, PSMC5, MT2A, HERPUD1, S100P, PRKAR1A, GOLPH3, RPL26, MLF2, TAGLN2, CDH10, CLIC1, NDRG1, COX17,
VAC14-AS1, TMEM59, EEF1A2, ATP6V0C, BASP1, GAPDH, NACA, FOXO3B, YPEL5, BCAP31, SNHG32, CNBP, SLC39A10, TKT, SEMA3F, QPCT, ADIPOR1, CAPNS1, GPNMB, SNHG29, DDT, COX7A2, ARPC1A, PPT1, H1-2,
LMTK3, SOD1, ITM2B, RPS29, SETD7, RPN2, POLR2E, ZNF217, RPL23A, DDB2, CCNG1, FLNA, EEF2, NQO1, SEC31A, PRKAR2B, GSTM3, ANXA2, TM7SF2, ATF4, POLR2J, PABPC3, PSMD2, FAM107B, PGK1,
RPL14, RNF43, MPZL2, EPB41L4A-AS1, RPS6KB1, BPIFA4P, MLF1, EDIL3, ATP5MJ, PYCR2, ATP5F1E, RPL13A, KRT80, GLCCI1, SELENBP1, CERS2, CAV1, SNHG7, PCSK1N, RPL35, PEBP1, SKP1, LITAF, B2M, ETFB,
FTH1, ZFAS1, RTN3, SELENOP, CALCOCO2, RPS3, TSTD1, GALNT10, MT-CO2, EMP2, DAD1, PSAP, PTPRF

Down-regulated or lower (262):
ABAT, ACAT2, ACLY, ACTG1, AGR2, AKR1B10, AMIGO2, ANP32B, ANXA9, AP3S1, APEX1, ARMCX1, ARMCX6, ASS1, ATIC, ATP5F1B, B4GALT5, BAG3, BCAS2, BPIFA1, BZW2, C12orf75, CA12, CALM2, CAPN2,
CBX3, CCT2, CCT3, CD47, CDH12, CDK2AP1, CDK4, CDV3, CEBPB, CELSR2, CIAO2A, CKS1B, COL3A1, COPS9, COX6C, CRABP2, CSE1L, CSK, CSTB, CTBP2, CTSD, CXXC5, CYC1, DCPH1, DCTPP1,
DDX39A, DECR1, DEFB1, DEGS2, DHCR24, DHCR7, DYNLL1, DYNLT3, EBPL, ECHS1, EEF1B2, EEIG2, EIF3E, EIF4A1, ELOVL2, ELOVL5, EPCAM, ERH, EVL, FABP5, FBL, FDFT1, FHL2, FLNB, FTL,
GATA3, GCSHP5, GFRA1, GGCT, GLA, GLUL, GPER1, GPX3, GREB1, GTF3A, GTF3C6, H2AZ1, H2BC12, HLA-DRB1, HLA-DRB3, HMGB1, HMGB3, HMGN1, HMGN2, HMGN3, HNRNPA1L2, HNRNPAB, HSD17B10, HSPA8, HSPB1,
HSPB8, IARS1, IER3, IFI27, IFI30, IFI44, IFI44L, IFI6, IFIT1, IFITM1, IFITM2, IFITM3, IGFBP2, IGFBP4, IRAK1, IRS1, ISG15, ISOC1, JPT1, KARS1, KPNA2, KRT18, KRT8, LAPTM4A, LAPTM4B,
LGALS1, LGALS3, LGALS3BP, LINC00052, LOC100288985, LSS, LXN, MAPK6, MCM2, MCM7, MDK, MEST, MGST1, MIR1244-3, MLPH, MRFAP1, MRPL3, MRPS24, MT-ND3, MTHFD1, MYB, MZT2A, NDUFA12, NDUFS5, NHERF1,
NMD3, NOL11, NPM1, NPTN, NPY1R, NRAS, NRIP1, NUCLEOLIN, ODC1, PARD6B, PCBP1, PCLAF, PDLIM1, PFN2, PGAM1, PGRMC1, PHB1, PHB2, PKIB, PLA2G2A, PPIA, PPIB, PPP1CA, PRDX4, PRXL2A,
PSMA4, PSMA6, PSMA7, PSMB5, PSMD14, PTGES3, PTMA, PTP4A1, PTP4A2, QPRT, RAB31, RAB5IF, RAD51C, RAN, RAP2C, RBBP7, RBBP8, RHOBTB3, RPL17, RPL22L1, RPL30, RPL36A, RPL37A, RPL4, RPL41,
RPL6, RPL7A, RPL9, RPS17, RPS18, RPS2, RPS20, RPS21, RPS26, RPS7, RPSA, RRM2, S100A11, SEMA3C, SFXN2, SGCG, SIAH2, SLC25A6, SLC39A6, SLC6A14, SLC7A2, SLC7A5, SNRNP25, SNRPA1, SNRPD2,
SRM, SRP14, SRSF2, STARD10, STK26, STUB1, SULF2, SYTL5, TBC1D9, TFF1, THOC3, TIMP1, TMED2, TMEM14A, TMEM64, TMSB10, TPBG, TPD52L1, TRMT112, TSKU, TSPAN13, TST, TUBA1A, TUBA1B, TUBB,
TUBB6, UBE2Q2, UBE2V1, UGCG, UNG, UPK3B, XBP1, YBX1, YWHAG, YWHAQ, ZNG1A, ZWINT
